Organism: Homo sapiens
Source: Harmonizome dataset DeepCoverMOA Drug Mechanisms of Action
Set type: drug perturbation
Association: gene-small molecule associations by differential expression of gene following small molecule perturbation
Measurement: protein expression by mass spectrometry

High expression (100):
APOB, HMGCR, HMGCS1, PCSK9, FDFT1, PLK4, ABHD2, CYP51A1, IDI1, STARD4, SQLE, SCD, PIWIL2, MVK, ERG28, LDLR, HSD17B7, ACSS2, LSS, ELOVL6, CRLF3, DHCR7, NDFIP1, DHCR24, NDFIP2,
SCNN1A, FGFBP1, ACAT2, MVD, TRIM29, SC5D, ZNF430, SCAPER, NCOA4, FTH1, SREBF2, NEU1, POF1B, TOR2A, ITM2C, APOE, TVP23C, FADS1, FDPS, LPIN1, LAPTM4A, SBSN, TM7SF2, DNAH6, TMEM59,
SUB1, NBR1, MICA, TAX1BP1, RTN4R, SF1, AREG, FCF1, ZBTB4, PFKFB1, NSDHL, ZBED8, MAP1LC3B2, CTSH, ABHD3, PEG10, SQSTM1, CST6, FAR1, ADCY9, FASN, RNF149, SNCA, DTWD2, RETSAT,
MCL1, GJC1, FGFR4, RNF145, IGSF8, GNE, SCARB1, B4GALT5, PANK3, ECM1, TTC38, ALDOC, TRIM2, SLC71A2, DOCK11, TINAGL1, FAM117A, UCK1, MICB, EID2, MGST3, WWC2, MLXIPL, ACLY, AHCYL2

Low expression (100):
SRD5A3, ADSS1, BAIAP2, EVA1C, AP1S3, RBKS, TMEM115, SUPT3H, ZNF277, SLC41A1, PSMG2, GEMIN8, RSAD1, PPP1R37, MKX, ANKRD26, SFI1, APBA3, KRTCAP3, CTSC, RNF135, AKNA, MT-CO2, ZFHX3, ZFP36,
DDT, FASTK, MPC2, NR4A1, ACTBL2, SLC41A3, BAHCC1, SPRYD7, SPNS1, DCAF10, AP5M1, AP1S2, MRPL23, MLLT6, KHK, FGFR1OP2, LYRM1, TBC1D9, PPP1R15A, TUBAL3, ITFG2, MCOLN1, MYL3, TDRD9, LEPROTL1,
CCDC57, TMEM160, ALG8, GTF2H1, SLC23A2, GVINP1, CANT1, TPRG1L, EMP3, PPP2R3C, TMEM186, MRPL21, DBNL, BLTP2, TMEM161A, MEX3C, TMEM70, SCO1, NFE2L1, CHST7, ARMC10, CNBP, ODC1, TIMM10, ZNF771,
SYDE1, ART5, TBPL2, AXL, OGDHL, MTFMT, TMEM87A, TRAF3IP2, MYBPC1, NLRC3, TADA2B, DENND4A, TBC1D31, ZNF296, TGFB1I1, NDEL1, PARD6B, SMO, PALM3, LRFN4, SS18, CRIP2, HES1, MRPS12, MTARC2

Set: L755507
Link: https://pubchem.ncbi.nlm.nih.gov/compound/9829836
